Organism: Homo sapiens
Source: Harmonizome dataset LINCS L1000 CMAP CRISPR Knockout Consensus Signatures
Set type: gene perturbation
Association: gene-gene associations by differential expression of gene A following perturbation of gene B
Measurement: gene expression by L1000 assay

Increased expression (250):
SRGN, RGCC, LCP1, XPO7, HK1, ID3, FCGBP, PLK1, HEY1, SPARC, PODXL, PRKCA, ACTA2, FABP5, ID1, NEBL, PDE4B, ANOS1, PTPRZ1, NME4, PLAT, GPM6A, SLC39A8, IGFBP2, MAB21L2,
MLF1, GSTP1, FHL1, CD93, MT1E, CASP2, VWF, TPM2, PCOLCE, CXCL14, FABP4, POSTN, TMEM255A, CRABP2, CLDN5, TMEM204, MRPS16, SPRED2, RAPGEF5, SCRG1, FABP1, SEMA5A, LAPTM5, PTDSS1, CD320,
LGALS1, RARRES1, DCXR, RPS6KA2, MT1HL1, LRP4, SLC1A1, CCL18, CLIC5, LAGE3, GMFG, ACAT2, ANGPT2, CDH5, FAR2, SORBS3, COL3A1, F8, EIF4EBP1, TRIP13, AQP1, CCN2, HIP1, SDC2, TPM4,
BGN, PCK1, C8orf33, ADGRF5, MT1X, ARL3, LAMP3, EDN3, DAXX, PMP2, SYNM, AQP4, NFIB, ZYX, DOK5, TUBB2B, ABCG2, CPNE1, POGLUT2, MCAM, CIAO3, POLR2I, MXRA7, LGALS4, NES,
APOLD1, ANXA6, NLGN4X, HYAL2, JAM2, METRN, SPARCL1, CYP4B1, ACTG2, RCAN1, CFAP20, ANXA2, IFI44, WWTR1, PLLP, NUDT21, MT1H, TAF9B, ZNF185, ICAM3, CCNA2, MYO1B, SMARCD2, CETN2, IL13RA2,
WDR76, ACAA2, BAALC, NKX2-1, FSTL1, PAPSS2, CYP3A5, IFRD2, ANXA1, IMPDH2, EPRS1, ELK3, PCGF2, MNAT1, ADRA2A, NETO2, TWIST1, DDX11, ATP10B, ARHGEF10, AMZ2, TMSB15A, TMEM100, ALDH5A1, GAP43,
FXYD5, CRK, RNASEH2A, FERMT1, ADIRF, SERPINB6, STK17A, DIPK1A, PPARG, CMC2, GRB7, B3GNT1, FTO, LZTFL1, AQP3, ALOX5AP, IL27RA, FEZ1, YWHAB, BCHE, DCTN4, CHST7, IK, SSR3, KCTD12,
LMCD1, MED6, ERF, FCN3, CBFB, SLC12A2, SLA, SPOCK2, ANXA2P2, PRPF4, XPNPEP1, VIM, PTPRB, TRPS1, SRP72, CDC42SE1, MGP, PSMA7, CRELD2, CALCRL, MUC2, GPA33, EMP2, DAP, MANF,
TEK, CXCL6, MSR1, GNAI1, ITGAE, NAE1, CLNS1A, CDH2, DHRS3, CXADR, PEX2, SPRY2, LAMTOR2, ADAT1, RHOC, ESD, LYVE1, MT1F, MMP16, EDNRB, IFITM2, LRRN3, C1QB, CUEDC2, MMP10,
HCRT, GPSM2, BIRC5, DALRD3, INHBA, MSMO1, BCAT1, CLIC1, ADK, CD52, ADGRL4, CIAO2B, S1PR1, VBP1, STON1, MMP3, JPT1, PSD3, OXTR, IL10RB, BRINP3, PLPBP, SUCLG2, DCHS1, SIGIRR

Decreased expression (249):
DNAJA3, CHAC1, LYN, TPSAB1, MBOAT7, PRKAR2B, AMIGO2, MBL2, CRISP3, CITED2, SERPINA1, EPCAM, ASNS, PDZK1IP1, FGL2, JCHAIN, PERP, NPTN, PPL, CCN3, TRIB2, LTF, IDO1, SLC38A1, PHACTR2,
DEPTOR, RHOB, CFB, NEAT1, PLXNC1, LEF1, S100A12, EPHX1, QPCT, PLK2, PLOD2, RHOBTB3, CASP7, KRAS, TNFSF10, APOBEC3G, CTSA, ALDH1A1, DCT, ADM, TYMP, ATP2A3, DLK1, HERPUD1, IPO13,
STK38, NCOA3, KRT19, DDIT3, MITF, CLGN, GULP1, DHRS2, GLS, FBLN1, SLC38A2, PTP4A3, SCGB1D2, HSPA1A, SFRP1, NIBAN1, PLAAT4, GALNT3, BTG2, NAMPT, C1S, CTSH, DUSP5, G0S2, NAV3,
S100P, ALDH2, RBM47, CCNG2, CCL20, BAZ2B, FIS1, AMDHD2, PLAGL1, SSBP2, MTCL1, DCLK1, GCH1, NFE2, CILP, OGFRL1, COL4A5, EIF2AK3, KRT23, TOGARAM1, DAPK1, POU2AF1, SPON2, KANK1, SLC7A1,
FTH1, LGALS3BP, C1R, SERPINF1, STC2, FCN1, CDH1, LRIG1, MAN2A1, SHTN1, PLEKHA5, PLAAT3, LGALS2, STK26, AKR1C3, CCP110, VCAM1, SSX1, NADK, WSB1, CD46, YBX3, SPINT1, LGR5, TNFAIP8,
CAPN3, MAGED1, CPA3, RNF6, KCNS3, EDRF1, TPD52L1, KDM6B, PLD3, DEPP1, TFPI2, TMEM259, SOCS1, FAM117A, SERPINE2, CAMK2N1, DSP, DNAJB14, GNA11, RAP2A, PLBD1, CCN5, CDC34, VLDLR, CKS2,
TAPBPL, VTCN1, CXCL9, ZNF518A, GRAMD4, EPHA4, RASAL1, KIAA0513, ZNF91, CTSV, HK2, F5, CST3, RAD23B, SFN, WARS1, EGR1, EIF5B, TMEM260, SUCO, MMP7, PFKM, SLC19A2, TIPARP, PSAP,
MAPK6, NPC2, LGMN, SERPINB2, IKBKE, CCNL2, VAV3, AKAP10, PLPP2, ANKRD12, TNFAIP2, TACSTD2, SOD2, BMP4, AP3D1, PAX5, ABHD3, CXCL11, ATP2B4, MLPH, COL16A1, MANSC1, DDAH1, BIK, TGFA,
ETNK1, ATXN7, FXYD3, ST18, APOL1, SYNE3, HDAC9, PTK2B, MGRN1, RXRA, MLLT3, MINDY1, EML3, NDN, ANKRD11, CLCN7, MICAL2, OSR2, CXCL10, ARHGAP26, CXCL13, RUFY3, STX3, DHDDS, H2BC5,
IMPA2, ANXA4, FNDC3B, KMT5B, CRLF1, EFR3A, CAPN1, HSPA6, SVIL, ZCCHC8, SRPK2, SMARCA2, APOBEC3B, TSPYL5, TSC22D2, NCF1C, CD55, ESF1, IFI30, PICALM, GCC2, SMPDL3A, JUNB, ZFAND5

Gene set: DRD1
dopamine receptor D1. This gene encodes the D1 subtype of the dopamine receptor. The D1 subtype is the most abundant dopamine receptor in the central nervous system. This G-protein coupled receptor stimulates adenylyl cyclase and activates cyclic AMP-dependent protein kinases. D1 receptors regulate neuronal growth and development, mediate some behavioral responses, and modulate dopamine receptor D2-mediated events. Alternate transcription initiation sites result in two transcript variants of this gene. [provided by RefSeq, Jul 2008] (NCBI Entrez Gene Database, 1812)
Link: https://ncbi.nlm.nih.gov/gene/1812
